Prestwick-1100-4534
Homo sapiens, Harmonizome dataset CMAP Signatures of Differentially Expressed Genes for Small Molecules

Set type: small molecule perturbation
Association: gene-small molecule associations by differential expression of gene following small molecule perturbation
Measurement: gene expression by microarray

Increased expression (95):
RBM12B ELL KIF5C BAGE MMP14 RAD51 CAMK2B ZMIZ2 MMP11 PDK4 AMT BAIAP3 LINC00652 MRAS KCNJ15 ASIC3 TBXA2R UST BAZ2B GUCY1A2 LINC00115 BCAS1 GPLD1 NRP2 NACAD
GMPR POU4F2 FAM234B DNAJA4 NPRL2 GK3 KCNAB2 FBXO31 RBMS2 ERAP1 FZR1 KRT34 CERS4 KCNN1 YIF1B TOP3A PCYT1A PAWR MCOLN3 CLBA1 LIG4 PTPN12 IVL TTC12 LMX1B
FGF5 SGCD AKT2 CRB1 HROB USP29 DMBT1 VAMP1 RAB3GAP2 ALDOB ST7L CDKN1C ALDOAP2 CCDC102B DSTYK HOXB2 ANGPTL4 MYL11 EIF4G2 C22orf46P COL15A1 NEB CD86 STS ITPK1
H3C7 HDAC11 PDGFRA GK CTDSPL CEBPA NR4A1 IL1R2 CLCA1 RNGTT CNNM4 IL1RN AKAP8L PLCH1 ETV1 MAL CD72 SCYL2 F2RL2 KIF25-AS1

Decreased expression (99):
- PER3 (period circadian regulator 3)
- CAMTA2 (calmodulin binding transcription activator 2)
- PTPRE (protein tyrosine phosphatase receptor type E)
- PLEKHM2 (pleckstrin homology and RUN domain containing M2)
- SPTLC3 (serine palmitoyltransferase long chain base subunit 3)
- TRAPPC13 (trafficking protein particle complex subunit 13)
- MXRA8 (matrix remodeling associated 8)
- ACAD10 (acyl-CoA dehydrogenase family member 10)
- ZFAND3 (zinc finger AN1-type containing 3)
- ARHGAP45 (Rho GTPase activating protein 45)
- KCTD15 (potassium channel tetramerization domain containing 15)
- OSBP2 (oxysterol binding protein 2)
- LOC390998
- MGP (matrix Gla protein)
- C1orf159 (chromosome 1 open reading frame 159)
- WDR13 (WD repeat domain 13)
- SCGB2A2 (secretoglobin family 2A member 2)
- ZNF747 (zinc finger protein 747)
- ZNHIT2 (zinc finger HIT-type containing 2)
- FOXN2 (forkhead box N2)
- C8ORF60
- SIRT6 (sirtuin 6)
- POM121 (POM121 transmembrane nucleoporin)
- BAAT (bile acid-CoA:amino acid N-acyltransferase)
- TNFRSF8 (TNF receptor superfamily member 8)
- PAIP2B (poly(A) binding protein interacting protein 2B)
- ERAP2 (endoplasmic reticulum aminopeptidase 2)
- ASPHD1 (aspartate beta-hydroxylase domain containing 1)
- CYP2R1 (cytochrome P450 family 2 subfamily R member 1)
- H2AC14 (H2A clustered histone 14)
- RUNDC3B (RUN domain containing 3B)
- HLX (H2.0 like homeobox)
- CUL9 (cullin 9)
- CA5BP1 (carbonic anhydrase 5B pseudogene 1)
- FANCC (FA complementation group C)
- LMNB2 (lamin B2)
- SEMA4D (semaphorin 4D)
- ATP7B (ATPase copper transporting beta)
- AFAP1 (actin filament associated protein 1)
- PNPLA6 (patatin like domain 6, lysophospholipase)
- TGFBI (transforming growth factor beta induced)
- MICAL3 (microtubule associated monooxygenase, calponin and LIM domain containing 3)
- TBXAS1 (thromboxane A synthase 1)
- RIN1 (Ras and Rab interactor 1)
- MBTD1 (mbt domain containing 1)
- PIK3R2 (phosphoinositide-3-kinase regulatory subunit 2)
- ATAT1 (alpha tubulin acetyltransferase 1)
- MAN2C1 (mannosidase alpha class 2C member 1)
- ZNF215 (zinc finger protein 215)
- OVGP1 (oviductal glycoprotein 1)
- CDH10 (cadherin 10)
- DDN (dendrin)
- HDAC5 (histone deacetylase 5)
- CHD3 (chromodomain helicase DNA binding protein 3)
- IQSEC2 (IQ motif and Sec7 domain ArfGEF 2)
- GLS2 (glutaminase 2)
- PACS1 (phosphofurin acidic cluster sorting protein 1)
- WNT10B (Wnt family member 10B)
- APOL6 (apolipoprotein L6)
- PDE12 (phosphodiesterase 12)
- CPNE7 (copine 7)
- TBC1D17 (TBC1 domain family member 17)
- LSM14B (LSM family member 14B)
- RNF122 (ring finger protein 122)
- MYH15 (myosin heavy chain 15)
- ENTPD5 (ectonucleoside triphosphate diphosphohydrolase 5)
- HELZ (helicase with zinc finger)
- NHERF1 (NHERF family PDZ scaffold protein 1)
- EMSY (EMSY transcriptional repressor, BRCA2 interacting)
- CD68 (CD68 molecule)
- ARHGEF16 (Rho guanine nucleotide exchange factor 16)
- H3C1 (H3 clustered histone 1)
- CPAP (centrosome assembly and centriole elongation protein)
- GIT1 (GIT ArfGAP 1)
- ZNF137P (zinc finger protein 137, pseudogene)
- RELB (RELB proto-oncogene, NF-kB subunit)
- MRM1 (mitochondrial rRNA methyltransferase 1)
- IFI35 (interferon induced protein 35)
- MRNIP (MRN complex interacting protein)
- FAM186A (family with sequence similarity 186 member A)
- GRAMD4 (GRAM domain containing 4)
- NT5M (5',3'-nucleotidase, mitochondrial)
- NOL6 (nucleolar protein 6)
- BCL9 (BCL9 transcription coactivator)
- NABP2 (nucleic acid binding protein 2)
- SDC3 (syndecan 3)
- F3 (coagulation factor III, tissue factor)
- STARD3 (StAR related lipid transfer domain containing 3)
- CNTNAP3B (contactin associated protein family member 3B)
- CPED1 (cadherin like and PC-esterase domain containing 1)
- PRKX (protein kinase cAMP-dependent X-linked catalytic subunit)
- PIP5K1C (phosphatidylinositol-4-phosphate 5-kinase type 1 gamma)
- PLD2 (phospholipase D2)
- ANKZF1 (ankyrin repeat and zinc finger peptidyl tRNA hydrolase 1)
- EFL1 (elongation factor like GTPase 1)
- AGPAT4 (1-acylglycerol-3-phosphate O-acyltransferase 4)
- CAND2 (cullin associated and neddylation dissociated 2 (putative))
- SLC29A2 (solute carrier family 29 member 2)
- CLSPN (claspin)
